CRCGN012_HEPG2_24H:I18
Homo sapiens, Harmonizome dataset Carcinogenome Chemical Perturbation Carcinogenicity Signatures

sodium 4-((e)-{5-methoxy-4-[(e)-(4-methoxyphenyl)diazenyl]-2-methylphenyl}diazenyl)benzenesulfonate 0.64 um perturbation at 24 h in HEPG2 (Carcinogenome)

Set type: small molecule perturbation
Association: gene-small molecule perturbation associations by differential expression of gene following small molecule perturbation
Measurement: gene expression by L1000 assay

Increased expression (40):
E2F2, CHMP6, ZNF589, NUDT9, VGLL4, LYN, UBQLN2, IKZF1, CCL2, STK10, ABHD6, ADGRE5, LOC122526780, SLC27A3, NFATC4, CLPX, CASP2, KIF5C, GPER1, AMDHD2, FPGS, WNT3, CHEK2, DIO3, DPM2,
YPEL1, RPS27, EPHA3, AKAP7, CTNNB1, RAB31, TEX10, PUM1, SPATA6, CA5A, MBL2, GRWD1, APOA2, CHRND, LYRM9

Decreased expression (28):
LDHD, SLC7A5, FGFR4, NT5DC2, PCNA, DNAJB6, DNTTIP2, MEST, LAP3, HSD17B11, ACAA1, VAT1, ZNF304, EPS8L2, GOLT1B, PPP2R3C, ERBB2, IARS2, CD58, CRELD2, ZNF586, TRAPPC6A, ADI1, MAP4K4, SLC35F2,
CCNB2, HERPUD1, GRAMD2B
